Nad Mucin Ls 174T GSE140116 1
Homo sapiens, Enrichr library RNAseq Automatic GEO Signatures Human

Study: GSE140116
Set type: genes differentially expressed between conditions of a GEO RNA-seq study

Up-regulated or higher (250):
BP-21264C1.1, PLK2, TSPAN8, MRNIP, MTRNR2L1, MT-ND2, BBC3, EMP1, SLC43A2, ELF3, RPP40, LIMA1, PDLIM1, PYGB, SELENOP, SYTL2, ADIRF, BCL2L15, RPS27L, PLAC8, TNFSF15, MT-ND6, SLC39A10, LGALS3, PIK3R1,
AKR1C3, RHOU, PLAAT4, UQCC6, CAPN9, ATP10B, PHLDA2, FOXQ1, SEMA3B, CHRM3, MYO1B, IGFL2, ENC1, TNFRSF10C, TRIP4, PSORS1C1, CHMP2A, SERPINB5, CEBPA, BCAS1, CYSRT1, SLC12A2, TMEM179B, CRIP1, PRAG1,
SRGAP3, SLPI, PPP3CA, TCEA3, RINL, TGFBR3, GALNT5, KRT18, S100A2, HHAT, MTRNR2L11, TAX1BP3, SEC23IP, PAQR8, POTEC, ADRA2A, SMOC1, TRIM31, MUC13, C1orf116, GSN, TNFSF9, MAFF, APOBEC3C, GGT1,
C11orf98, DUSP4, CYFIP2, KRT8, KRT17, CLU, KIAA1217, NCEH1, CAPG, SAMD12, TOM1, SKIC2, DAB2, CEMIP2, TP53I3, RARS1, PPHLN1, SINHCAFP3, ID1, GADD45A, MT1X, BMS1, PLXNB2, ANXA6, C19orf33,
ARRDC4, DNAJA1, PLCG2, GASK1B, KRT80, MXD4, PHLDA3, SLC12A4, REG4, TP53INP1, GPRC5A, TRIM24, HSP90AA1, TRNP1, P4HA2, IL32, SLC4A11, BTN3A2, NDRG1, TXNIP, PELI1, LRATD1, EHD1, ATP1B1, CELF2,
KITLG, CAPN8, FSTL3, TEX13C, OPTN, CYB5B, SULF2, FMN1, CCND1, HES2, MUC20, SEMA6A, JAG1, NFAT5, NME7, B2M, RDH10, SESN1, THNSL1, BNIP5, TIMM8B, TCN1, ALDH3A2, IGFBP3, SERPINE2,
TM7SF2, STAT6, KLK10, NKD1, SPINK4, PLAAT3, YY1AP1, GBP2, SP110, CD24, SERPINE1, NAPRT, PERP, ID3, EXOSC6, CPE, ANXA2, AHNAK2, ODAM, SERTAD1, ZMAT3, TBX3, CEACAM6, TMEM139, MT-ND1,
FGFR2, MROH6, SLCO2B1, PDXK, PDCD11, TRIM22, ATP8A1, IER5, RYR2, GSDMB, PLEKHB1, NQO1, UGT2B17, PLIN2, MDM2, PSMB8, EZR, CDC50A, LGALS4, KRT19, RMND5A, PDCL, EDN1, IFI27, MUC2,
PTP4A1, AHNAK, AQP3, C5orf46, MLPH, SYBU, ABCA7, PIK3IP1, S100A6, EPB41L1, TOB1, ALDH1A1, VWA5A, HYPK, ABHD2, HSPA1B, ETS2, LDLRAD2, FDXR, SNAPC5, PLSCR1, MYOF, FGGY, NALF1, DSC3,
CDKN1A, LIMCH1, PYCARD, SIL1, FXYD3, GALK1, BTN3A1, ABCC3, LAMC2, SPTBN1, DYNLL2, EPSTI1, KCNE3, LTO1, PLCD3, S100A11, COL17A1, PPIC, FLNB, GAMT, ANXA3, PRSS3, TSPAN1, SLC35C1, HMGCS2

Down-regulated or lower (250):
AARS1, ADM2, ALDH6A1, ANKRD11, ANP32B, ANP32E, APOL6, ARHGAP11A, ASNS, ASPM, ASRGL1, ATF3, ATF4, ATP6V1C2, AURKA, BIRC5, BRCA2, BRK1, BRME1, CALCA, CALM3, CANX, CARS1, CCDC34, CCN6,
CCNB1, CDC25C, CDCA8, CDKN1C, CDKN2C, CDT1, CEBPG, CENPE, CENPF, CENPM, CENPW, CEP152, CEP55, CHAC1, CKAP2L, CKS1B, CLIC4, CNDP2, COX7A2L, CRYBG1, CTH, CYTIP, DBI, DDIT4, DLGAP5,
DNASE2, DPEP1, DPYSL2, DUT, EEF1B2, EIF1, EIF2S2, EIF3F, EIF3L, EIF5AL1, ELAPOR1, EMP2, EPHX2, ERO1B, ERP29, ETV4, FADS2, FANCG, FDPS, GARS1, GCC1, GK, GOT1, GPT2, GRB10,
GRM4, GRPEL2, GTSE1, H1-2, H2AZ2, H4C3, HADH, HJURP, HMGA1, HMGB1, HMGB1P5, HMGB2, HMGN2, HMGN5, HNRNPC, HNRNPM, IFI27L1, IL3RA, IPO5, ITFG2, JDP2, KCNT1, KIF11, KIF14, KIF15,
KIF4A, KNL1, L1TD1, LBR, LRRC75A, LRTOMT, MAOA, MARS1, MCMDC2, MEGF8, METTL4, MKI67, MRPL11, MTHFD2, MTHFD2L, MUC5B, MYH13, NCAPD2, NCAPG, NDUFA10, NEK2, NHSL1, NOXA1, NPC2, NR2F1,
NRM, NSD2, NSMF, NUCKS1, NUF2, NUPR1, NUSAP1, ONECUT3, PABPC1, PAPSS2, PAX6, PBK, PCBP2, PCK2, PHGDH, PIGR, PIMREG, PLP2, POC1A, POMT2, PPP2R5C, PRC1, PRR11, PRRG3, PRSS2,
PSAT1, PTGDR, PTMA, PTPRO, PTTG1, PYCR1, QTGAL, RAB15, RAD21, RBCK1, RBM3, RBMX, RGMB, RNF187, RP11-113I24.1, RP11-315D16.2, RP11-38O23.4, RP11-43F13.1, RP11-50D9.1, RP11-641D5.1, RPL10, RPL12, RPL13A, RPL18A, RPL21,
RPL22, RPL32, RPL35A, RPL37, RPL41, RPLP0, RPLP1, RPS14, RPS3, RPS6, RPUSD4, RTN1, RUMY1, RUMY4, SARS1, SCD, SEC11A, SESN2, SFPQ, SGO2, SHMT2, SKA1, SKA2, SLC1A4, SLC1A5,
SLC25A6, SLC28A2, SLC31A1, SLC4A5, SLC6A19, SLC7A1, SLC7A11, SLCO3A1, SLITRK6, SMC2, SMC4, SOD1, SP8, SREBF2, SRPK1, ST6GALNAC1, STC2, STMN1, SUN2, TAPT1, TBCD, TBL1X, TCF19, TMA7, TMBIM6,
TMEM120A, TMEM18, TMEM219, TMT1A, TOP2A, TPGS2, TPT1, TPX2, TRAF7, TRIB3, TSC22D3, TUBA1B, TUBE1, U82695.5, UBE2S, UNC93A, UPF3B, VEGFA, VLDLR, YARS1, YBX1, ZBED3, ZBED6, ZNF695, ZWINT
